# Torkinib_NCI-H2347

Organism: Homo sapiens
Source: Harmonizome dataset Tahoe Therapeutics Tahoe 100M Perturbation Atlas
Set type: drug perturbation
Association: gene-drug perturbation associations by differential expression of gene following drug perturbation
Measurement: gene expression by RNA-seq

Torkinib perturbation in NCI-H2347 cell line (Tahoe Therapeutics)

Increased expression (100):
- HSP90AA1 (heat shock protein 90 alpha family class A member 1)
- HSPA5 (heat shock protein family A (Hsp70) member 5)
- PABPC1 (poly(A) binding protein cytoplasmic 1)
- HSP90B1 (heat shock protein 90 beta family member 1)
- HSP90AB1 (heat shock protein 90 alpha family class B member 1)
- NPM1 (nucleophosmin 1)
- POTEF (POTE ankyrin domain family member F)
- YWHAZ (tyrosine 3-monooxygenase/tryptophan 5-monooxygenase activation protein zeta)
- FTH1 (ferritin heavy chain 1)
- EEF1A1 (eukaryotic translation elongation factor 1 alpha 1)
- LAMC2 (laminin subunit gamma 2)
- DSPP (dentin sialophosphoprotein)
- SQSTM1 (sequestosome 1)
- MYH9 (myosin heavy chain 9)
- ACTG1 (actin gamma 1)
- ZSWIM6 (zinc finger SWIM-type containing 6)
- HSPA8 (heat shock protein family A (Hsp70) member 8)
- ARIH1 (ariadne RBR E3 ubiquitin protein ligase 1)
- STAT1 (signal transducer and activator of transcription 1)
- ABL2 (ABL proto-oncogene 2, non-receptor tyrosine kinase)
- ABTB2 (ankyrin repeat and BTB domain containing 2)
- EEF2 (eukaryotic translation elongation factor 2)
- EXT1 (exostosin glycosyltransferase 1)
- PCBP2 (poly(rC) binding protein 2)
- PPP1R15A (protein phosphatase 1 regulatory subunit 15A)
- MSN (moesin)
- APLP2 (amyloid beta precursor like protein 2)
- KRT7 (keratin 7)
- DCBLD2 (discoidin, CUB and LCCL domain containing 2)
- HNRNPA1 (heterogeneous nuclear ribonucleoprotein A1)
- CALR (calreticulin)
- RPLP0 (ribosomal protein lateral stalk subunit P0)
- RACK1 (receptor for activated C kinase 1)
- CTNNB1 (catenin beta 1)
- RPL3 (ribosomal protein L3)
- PARP14 (poly(ADP-ribose) polymerase family member 14)
- RPL23 (ribosomal protein L23)
- EZR (ezrin)
- CANX (calnexin)
- UBC (ubiquitin C)
- SIPA1L1 (signal induced proliferation associated 1 like 1)
- PGBD5 (piggyBac transposable element derived 5)
- CTSB (cathepsin B)
- HIVEP2 (HIVEP zinc finger 2)
- ELL2 (elongation factor for RNA polymerase II 2)
- SEPTIN11 (septin 11)
- HSPD1 (heat shock protein family D (Hsp60) member 1)
- TJP1 (tight junction protein 1)
- RPS23 (ribosomal protein S23)
- DST (dystonin)
- RAB10 (RAB10, member RAS oncogene family)
- GLS2 (glutaminase 2)
- HNRNPDL (heterogeneous nuclear ribonucleoprotein D like)
- YWHAG (tyrosine 3-monooxygenase/tryptophan 5-monooxygenase activation protein gamma)
- EIF3A (eukaryotic translation initiation factor 3 subunit A)
- ATF4 (activating transcription factor 4)
- SPTAN1 (spectrin alpha, non-erythrocytic 1)
- TPM3 (tropomyosin 3)
- KHDRBS3 (KH RNA binding domain containing, signal transduction associated 3)
- MAP1B (microtubule associated protein 1B)
- HNRNPC (heterogeneous nuclear ribonucleoprotein C)
- MACF1 (microtubule actin crosslinking factor 1)
- ARHGAP5 (Rho GTPase activating protein 5)
- RAB7A (RAB7A, member RAS oncogene family)
- SGMS2 (sphingomyelin synthase 2)
- RPS6 (ribosomal protein S6)
- MYO10 (myosin X)
- HNRNPA2B1 (heterogeneous nuclear ribonucleoprotein A2/B1)
- UPP1 (uridine phosphorylase 1)
- RPL7 (ribosomal protein L7)
- SLC38A1 (solute carrier family 38 member 1)
- SPTBN1 (spectrin beta, non-erythrocytic 1)
- ENO1 (enolase 1)
- PDIA4 (protein disulfide isomerase family A member 4)
- NR3C1 (nuclear receptor subfamily 3 group C member 1)
- USP9X (ubiquitin specific peptidase 9 X-linked)
- ERRFI1 (ERBB receptor feedback inhibitor 1)
- MYO5B (myosin VB)
- EIF4G2 (eukaryotic translation initiation factor 4 gamma 2)
- CD9 (CD9 molecule)
- HDAC9 (histone deacetylase 9)
- SLC9A1 (solute carrier family 9 member A1)
- BAZ1A (bromodomain adjacent to zinc finger domain 1A)
- ALCAM (activated leukocyte cell adhesion molecule)
- RPS18 (ribosomal protein S18)
- SET (SET nuclear proto-oncogene)
- DNAJC5 (DnaJ heat shock protein family (Hsp40) member C5)
- EIF4G1 (eukaryotic translation initiation factor 4 gamma 1)
- FHIT (fragile histidine triad diadenosine triphosphatase)
- EIF1 (eukaryotic translation initiation factor 1)
- ICAM1 (intercellular adhesion molecule 1)
- SH3KBP1 (SH3 domain containing kinase binding protein 1)
- CTNNA1 (catenin alpha 1)
- PTGES3 (prostaglandin E synthase 3)
- MCL1 (MCL1 apoptosis regulator, BCL2 family member)
- EIF5 (eukaryotic translation initiation factor 5)
- SPSB1 (splA/ryanodine receptor domain and SOCS box containing 1)
- CNBP (CCHC-type zinc finger nucleic acid binding protein)
- EIF2AK2 (eukaryotic translation initiation factor 2 alpha kinase 2)
- FOS (Fos proto-oncogene, AP-1 transcription factor subunit)

Decreased expression (100):
NDRG1 FTL FN1 TSC22D2 TMSB10 NPEPPS RBPJ ERO1A FAM3C ASPH IGFBP3 TPT1 KMT2E LIMCH1 GNAS FAM162A TFG SLC5A3 HMGA1 CD2AP STRN3 UBA6 NAMPT GPRC5A ITCH
FNDC3B GAPDH PGK1 RPL35A ARHGAP29 LPP MBOAT2 IFITM1 EFNA5 AP3B1 GRB10 BASP1 CCND1 IFI6 SCD TMEM263 CNOT2 PLOD2 CCNL1 SACK1A FUT8 KMT2C MRPS6 TOP1 ENO2
LMAN1 SERPINB1 KDM5B WASF2 MARCHF6 F3 COPA IFITM3 RBM39 PRRC1 WSB1 FLNB RPS29 SREK1 UQCRB OSBPL3 ARID4B RRBP1 TMEM165 ZNF292 MAP4K5 CSTB RNF145 FAM13A DYRK1A
CTSD MXD1 NRIP1 CD46 COPB2 WTAP HIF1A TANC2 PTPN12 PKM CDK17 LMO7 UGCG TMEM123 RPL37A PJA2 SEC24D ANTXR2 MAML2 MT2A SEMA3A RAB6A SKAP2 ZFP36L1 RPL31
